Organism: Homo sapiens
Source: Enrichr library LINCS L1000 Chem Pert
Set type: genes differentially expressed after treatment with a drug or compound
Resource: https://clue.io/

Up-regulated or higher (83):
- CBLL1 (Cbl proto-oncogene like 1)
- CNOT6 (CCR4-NOT transcription complex subunit 6)
- CRYGC (crystallin gamma C)
- HS3ST3A1 (heparan sulfate-glucosamine 3-sulfotransferase 3A1)
- KDM6A (lysine demethylase 6A)
- ADGRE5 (adhesion G protein-coupled receptor E5)
- IFT122 (intraflagellar transport 122)
- IL16 (interleukin 16)
- RAD50 (RAD50 double strand break repair protein)
- CRYGB (crystallin gamma B)
- PTPN21 (protein tyrosine phosphatase non-receptor type 21)
- KRT31 (keratin 31)
- PLCE1 (phospholipase C epsilon 1)
- MYCBP2 (MYC binding protein 2)
- DYNC1LI2 (dynein cytoplasmic 1 light intermediate chain 2)
- BAG3 (BAG cochaperone 3)
- HNRNPDL (heterogeneous nuclear ribonucleoprotein D like)
- ZWINT (ZW10 interacting kinetochore protein)
- PCBD1 (pterin-4 alpha-carbinolamine dehydratase 1)
- IGHM (immunoglobulin heavy constant mu)
- CXCR5 (C-X-C motif chemokine receptor 5)
- ZWILCH (zwilch kinetochore protein)
- IGF1R (insulin like growth factor 1 receptor)
- DNMT1 (DNA methyltransferase 1)
- ITCH (itchy E3 ubiquitin protein ligase)
- PRPF18 (pre-mRNA processing factor 18)
- PSMD10 (proteasome 26S subunit, non-ATPase 10)
- CCNB2 (cyclin B2)
- TBC1D1 (TBC1 domain family member 1)
- CPSF4 (cleavage and polyadenylation specific factor 4)
- CEP76 (centrosomal protein 76)
- BRD3OS (BRD3 opposite strand)
- MAPRE3 (microtubule associated protein RP/EB family member 3)
- GYS1 (glycogen synthase 1)
- DTNA (dystrobrevin alpha)
- ALDH7A1 (aldehyde dehydrogenase 7 family member A1)
- CTNNAL1 (catenin alpha like 1)
- DSN1 (DSN1 component of MIS12 kinetochore complex)
- CRY2 (cryptochrome circadian regulator 2)
- HUNK (hormonally up-regulated Neu-associated kinase)
- HAVCR1 (hepatitis A virus cellular receptor 1)
- NOX4 (NADPH oxidase 4)
- HACL2 (2-hydroxyacyl-CoA lyase 2)
- MEAK7 (MTOR associated protein MEAK7)
- KATNA1 (katanin catalytic subunit A1)
- COPS8 (COP9 signalosome subunit 8)
- DICER1 (dicer 1, ribonuclease III)
- APOOL (apolipoprotein O like)
- CPD (carboxypeptidase D)
- ABCA4 (ATP binding cassette subfamily A member 4)
- RELB (RELB proto-oncogene, NF-kB subunit)
- ACSF2 (acyl-CoA synthetase family member 2)
- TXNRD1 (thioredoxin reductase 1)
- EAF2 (ELL associated factor 2)
- WASHC3 (WASH complex subunit 3)
- BTF3P11 (basic transcription factor 3 pseudogene 11)
- HUS1 (HUS1 checkpoint clamp component)
- CDH3 (cadherin 3)
- NPEPL1 (aminopeptidase like 1)
- RPA1 (replication protein A1)
- CDC14B (cell division cycle 14B)
- CUL4B (cullin 4B)
- KAT8 (lysine acetyltransferase 8)
- PDE4DIP (phosphodiesterase 4D interacting protein)
- SMYD3 (SET and MYND domain containing 3)
- TCP1 (t-complex 1)
- AASS (aminoadipate-semialdehyde synthase)
- RPAP1 (RNA polymerase II associated protein 1)
- APMAP (adipocyte plasma membrane associated protein)
- MCTP1 (multiple C2 and transmembrane domain containing 1)
- KCNJ12 (potassium inwardly rectifying channel subfamily J member 12)
- KCND3 (potassium voltage-gated channel subfamily D member 3)
- ATP1B1 (ATPase Na+/K+ transporting subunit beta 1)
- HLA-DRA (major histocompatibility complex, class II, DR alpha)
- TJAP1 (tight junction associated protein 1)
- ITGB3 (integrin subunit beta 3)
- ENPP1 (ectonucleotide pyrophosphatase/phosphodiesterase 1)
- TG (thyroglobulin)
- KLHL9 (kelch like family member 9)
- RREB1 (ras responsive element binding protein 1)
- CYP2E1 (cytochrome P450 family 2 subfamily E member 1)
- ABCB6 (ATP binding cassette subfamily B member 6 (LAN blood group))
- GCLC (glutamate-cysteine ligase catalytic subunit)

Down-regulated or lower (71):
ABHD5 ACACB ACOX1 ADCY2 ADGRB1 ADGRB3 AP1S1 ARHGAP15 ARHGAP35 ARPC4 ATF4 ATXN7L1 BABAM2 BAHD1 BATF BCAR3 BMP7 CACNB1 CACYBP CALCB CAPN1 CASKIN2 CCHCR1 CD55 CD6
CDC14B CELF2 CENPM CGREF1 CLDN7 CPNE6 CPS1 CREBBP CSPG4 CYP17A1 DENR DHRS2 DIMT1 DSCR4 DSG2 DYNLL1 EHD1 EIF1AX EPHA7 ERN1 FAM53B GATA3 GP2 GPATCH8 GTF2E2
HADHB HCG4 HDC HDLBP HLTF HSD17B12 KXD1 LINC00588 NMT1 NOLC1 NOTCH1 PVRIG RALGDS RFC2 RPS6 SYK TOR1A UFM1 ZNF821 ZNF862 ZNF91

Set: CPC001 HA1E 6H-estradiol valerate-10.0
